fulvestrant-6965
Homo sapiens, Harmonizome dataset CMAP Signatures of Differentially Expressed Genes for Small Molecules

Set type: small molecule perturbation
Association: gene-small molecule associations by differential expression of gene following small molecule perturbation
Measurement: gene expression by microarray

Increased expression (98):
COL9A3, MAPK8, UTY, FAM110B, PPP2R5C, ABCC3, FLT4, TK2, PPP3R1, NRAP, CALML3, VPS9D1, HSPA1L, MYO9B, TRPV6, ZNF783, RIN2, PDAP1, SSX2IP, DOCK6, ALDOB, SPACA9, ZNF571, FLJ11292, BCAS1,
PSD4, TFIP11, IFITM1, PIK3IP1, PREX2, MAP4, ACSBG1, MBD1, RAB11FIP3, RAB11B, CLMN, GCNT2, CDKN2A, BTN2A2, SMARCA2, CYP1A1, SNORA21, CCNG2, TTC28, UBOX5, SMR3A, FLJ21369, BTBD7, ITGA3, TUBA3C,
MAB21L4, MAPT, LONP2, ACVR2B, YTHDC1, SIK1, TMPRSS2, AGRP, NAG18, AFDN, TPM1, BGN, IL4R, ID1, TLE2, STX1A, BHLHE40, LPAR4, GABRR2, HOXC10, SNED1, RABEP2, NF2, NR4A1, ID2,
SIDT2, KLHL28, TRMT9B, PKNOX2, AK1, TNK1, DRD2, SIVA1, C1orf21, NXPH4, CNOT9, STK11, KCNMB3, COL8A2, PTPN21, IL12RB1, PCDH7, RNMT, ZNF287, MXD4, GPR37, RASAL2, STON1

Decreased expression (99):
- ABCC4 (ATP binding cassette subfamily C member 4 (PEL blood group))
- ADGRA3 (adhesion G protein-coupled receptor A3)
- AEN (apoptosis enhancing nuclease)
- AMPD2 (adenosine monophosphate deaminase 2)
- ANKS1A (ankyrin repeat and sterile alpha motif domain containing 1A)
- ARHGAP45 (Rho GTPase activating protein 45)
- ARHGEF5 (Rho guanine nucleotide exchange factor 5)
- ARMC6 (armadillo repeat containing 6)
- ASB13 (ankyrin repeat and SOCS box containing 13)
- BAK1 (BCL2 antagonist/killer 1)
- BBS10 (Bardet-Biedl syndrome 10)
- BCOR (BCL6 corepressor)
- CAMTA2 (calmodulin binding transcription activator 2)
- CARS2 (cysteinyl-tRNA synthetase 2, mitochondrial)
- CBFA2T3 (CBFA2/RUNX1 partner transcriptional co-repressor 3)
- CCDC86 (coiled-coil domain containing 86)
- CCND1 (cyclin D1)
- CEP85 (centrosomal protein 85)
- CISH (cytokine inducible SH2 containing protein)
- COL4A5 (collagen type IV alpha 5 chain)
- COQ8A (coenzyme Q8A)
- CXCL12 (C-X-C motif chemokine ligand 12)
- DDX10 (DEAD-box helicase 10)
- DDX31 (DEAD-box helicase 31)
- EGR3 (early growth response 3)
- FHL2 (four and a half LIM domains 2)
- FIG4 (FIG4 phosphoinositide 5-phosphatase)
- FJX1 (four-jointed box kinase 1)
- FKBP10 (FKBP prolyl isomerase 10)
- GALT (galactose-1-phosphate uridylyltransferase)
- GDAP1 (ganglioside induced differentiation associated protein 1)
- GJA1 (gap junction protein alpha 1)
- HAUS6 (HAUS augmin like complex subunit 6)
- HSPB8 (heat shock protein family B (small) member 8)
- IER3 (immediate early response 3)
- IGFBP4 (insulin like growth factor binding protein 4)
- IPO13 (importin 13)
- JADE1 (jade family PHD finger 1)
- KCTD20 (potassium channel tetramerization domain containing 20)
- KPTN (kaptin, actin binding protein)
- LCP1 (lymphocyte cytosolic protein 1)
- LRP5 (LDL receptor related protein 5)
- LZTR1 (leucine zipper like post translational regulator 1)
- MACROH2A2 (macroH2A.2 histone)
- MEIS1 (Meis homeobox 1)
- MFSD12 (major facilitator superfamily domain containing 12)
- MICB (MHC class I polypeptide-related sequence B)
- MYC (MYC proto-oncogene, bHLH transcription factor)
- NCAM2 (neural cell adhesion molecule 2)
- NEDD4 (NEDD4 E3 ubiquitin protein ligase)
- NIP7 (nucleolar pre-rRNA processing protein NIP7)
- NOP2 (NOP2 nucleolar protein)
- NPM3 (nucleophosmin/nucleoplasmin 3)
- NPY1R (neuropeptide Y receptor Y1)
- NPY5R (neuropeptide Y receptor Y5)
- NUBPL (NUBP iron-sulfur cluster assembly factor, mitochondrial)
- OPN3 (opsin 3)
- OR7E156P (olfactory receptor family 7 subfamily E member 156 pseudogene)
- PDZK1 (PDZ domain containing 1)
- PFKFB3 (6-phosphofructo-2-kinase/fructose-2,6-biphosphatase 3)
- PIGL (phosphatidylinositol glycan anchor biosynthesis class L)
- PISD (phosphatidylserine decarboxylase)
- PLCG2 (phospholipase C gamma 2)
- PRR7 (proline rich 7, synaptic)
- PRSS23 (serine protease 23)
- PUS1 (pseudouridine synthase 1)
- QTRT2 (queuine tRNA-ribosyltransferase accessory subunit 2)
- RAC3 (Rac family small GTPase 3)
- RASGRP1 (RAS guanyl releasing protein 1)
- RBL1 (RB transcriptional corepressor like 1)
- REXO4 (RNA exonuclease 4)
- RLIG1 (RNA 5'-phosphate and 3'-OH ligase 1)
- RRP1 (ribosomal RNA processing 1)
- RRS1 (regulator of ribosome synthesis 1)
- SETMAR (SET and mariner transposase domain methyltransferase)
- SGK1 (serum/glucocorticoid regulated kinase 1)
- SIAH2 (siah E3 ubiquitin protein ligase 2)
- SLC16A6 (solute carrier family 16 member 6)
- SLC25A28 (solute carrier family 25 member 28)
- SLC25A32 (solute carrier family 25 member 32)
- SLC39A1 (solute carrier family 39 member 1)
- SLC39A14 (solute carrier family 39 member 14)
- SLC6A14 (solute carrier family 6 member 14)
- STAG3 (STAG3 cohesin complex component)
- STC2 (stanniocalcin 2)
- TAF1A (TATA-box binding protein associated factor, RNA polymerase I subunit A)
- TGDS (TDP-glucose 4,6-dehydratase)
- TIPARP (TCDD inducible poly(ADP-ribose) polymerase)
- TMA16 (translation machinery associated 16 homolog)
- TMEM268 (transmembrane protein 268)
- TPBG (trophoblast glycoprotein)
- TSKU (tsukushi, small leucine rich proteoglycan)
- TWNK (twinkle mtDNA helicase)
- VAV1 (vav guanine nucleotide exchange factor 1)
- WDCP (WD repeat and coiled coil containing)
- XBP1 (X-box binding protein 1)
- ZFAND3 (zinc finger AN1-type containing 3)
- ZNF675 (zinc finger protein 675)
- ZNF813 (zinc finger protein 813)
